# CPC009 VCAP 6H-BRD-K94390040-10.0

Organism: Homo sapiens
Source: Enrichr library LINCS L1000 Chem Pert
Set type: genes differentially expressed after treatment with a drug or compound
Resource: https://clue.io/

Up-regulated or higher (60):
- CLTA (clathrin light chain A)
- EHMT1 (euchromatic histone lysine methyltransferase 1)
- PKLR (pyruvate kinase L/R)
- CLCNKB (chloride voltage-gated channel Kb)
- AMZ2 (archaelysin family metallopeptidase 2)
- ZNRF4 (zinc and ring finger 4)
- GNB5 (G protein subunit beta 5)
- NAXD (NAD(P)HX dehydratase)
- CIZ1 (CDKN1A interacting zinc finger protein 1)
- EP400 (E1A binding protein p400)
- CFAP45 (cilia and flagella associated protein 45)
- ZRSR2 (zinc finger CCCH-type, RNA binding motif and serine/arginine rich 2)
- ZZEF1 (zinc finger ZZ-type and EF-hand domain containing 1)
- ASAH1 (N-acylsphingosine amidohydrolase 1)
- DUSP3 (dual specificity phosphatase 3)
- CLCN7 (Cl-/H+ antiporter 7)
- ATN1 (atrophin 1)
- DSG2 (desmoglein 2)
- NIPSNAP1 (nipsnap homolog 1)
- CHRDL1 (chordin like 1)
- MSH6 (mutS homolog 6)
- ZNHIT1 (zinc finger HIT-type containing 1)
- SLC37A4 (solute carrier family 37 member 4)
- CBFA2T2 (CBFA2/RUNX1 partner transcriptional co-repressor 2)
- ZP2 (zona pellucida glycoprotein 2)
- POLR1HASP (POLR1H antisense, pseudogene)
- CA12 (carbonic anhydrase 12)
- ATRX (ATRX chromatin remodeler)
- ZPBP (zona pellucida binding protein)
- SPP1 (secreted phosphoprotein 1)
- ABR (ABR activator of RhoGEF and GTPase)
- NOTCH1 (notch receptor 1)
- SOX11 (SRY-box transcription factor 11)
- HDGFL3 (HDGF like 3)
- DNAJC9 (DnaJ heat shock protein family (Hsp40) member C9)
- PCLAF (PCNA clamp associated factor)
- APOE (apolipoprotein E)
- ZNF93 (zinc finger protein 93)
- CDS2 (CDP-diacylglycerol synthase 2)
- CRISP1 (cysteine rich secretory protein 1)
- AFF1 (ALF transcription elongation factor 1)
- DBI (diazepam binding inhibitor, acyl-CoA binding protein)
- ZNF84 (zinc finger protein 84)
- BATF (basic leucine zipper ATF-like transcription factor)
- OSBPL7 (oxysterol binding protein like 7)
- CLPX (caseinolytic mitochondrial matrix peptidase chaperone subunit X)
- GMNN (geminin DNA replication inhibitor)
- GPR12 (G protein-coupled receptor 12)
- CDK2 (cyclin dependent kinase 2)
- ZYX (zyxin)
- ZNF10 (zinc finger protein 10)
- ETS2 (ETS proto-oncogene 2, transcription factor)
- ADH5 (alcohol dehydrogenase 5 (class III), chi polypeptide)
- DLGAP1 (DLG associated protein 1)
- ZNF839 (zinc finger protein 839)
- CACYBP (calcyclin binding protein)
- ARHGAP28 (Rho GTPase activating protein 28)
- CDC40 (cell division cycle 40)
- CDC20 (cell division cycle 20)
- GRB7 (growth factor receptor bound protein 7)

Down-regulated or lower (12):
ADCK2 NFIB HSPG2 NAV2 APRT COX7A2 ANAPC5 COX7B DBP GNRHR IFT81 TMEM267
